Organism: Homo sapiens
Source: BioGRID ORCS
Library: TKO (Toronto Knockout) v1 (CRISPRn, knockout, Cas9)
Format: Pool, negative selection
Genes scored: 17226
Analysis: BAGEL
Hit criterion: Score.1 (Bayes Factor) > 5.0
Study: Steinhart Z (2017), PMID 27869803

Hits (936):
CIAO2B, KPNB1, RRAGA, COPA, ARPC1B, ZNF407, RUVBL1, CLTC, CENPW, SSU72, XPO1, VARS1, WDR7, CENPA, GART, DHX15, POLR2E, FARSB, NCBP1, NLE1, DDX46, TXNL4A, PGM3, CTDP1, IMP3,
PSMA1, COPS6, DDX41, NSMCE3, KIF11, MYC, ARCN1, NOL6, KLF3, GPX4, SARS1, SKA3, POP5, ATP5F1B, UBA1, DLST, CENATAC, CCNA2, POLR1A, VHL, SRSF1, DPH1, RBM25, ANAPC5, ISG20L2,
CDC16, LAS1L, LIAS, CCT7, POLR2L, TRAPPC1, COPB2, POLR2A, ELL, SAE1, TWNK, YARS1, SF3B5, WLS, THOC5, RTF1, EEF2, EXOSC8, SMC4, RRM1, SPC24, RTTN, POLR2I, VCP, OIP5,
EGFR, WDR74, EIF4A1, NANS, MIS18BP1, SPCS3, SACK1D, TRRAP, PELO, BRD8, RBM15, ELP5, ABCF1, FLII, EFTUD2, ATP5F1A, ALG2, HSCB, PLK1, NOP16, RPS5, SNIP1, RPL12, RPN1, ZBTB35,
PSMB1, SRSF2, TRPM7, DDX52, DDOST, FZD5, HNF1A, RCC1, TICRR, PDCD7, LRR1, PTPA, PLRG1, U2AF2, RPP40, EIF3I, AURKB, SACM1L, XRN2, DHPS, WDR83, BYSL, LUC7L3, DIS3, IMP4,
RRS1, MED11, WDR3, RPA1, ATP6V1A, ATP5F1D, WRAP53, PHB2, ACLY, PSMC2, ARPC1A, CYFIP1, SNRNP25, ENO1, BUB3, POLR2C, EIF3G, ACTR10, PFDN2, ICE2, PMVK, PRPF6, KAT8, XPO5, DUSP4,
DAD1, LSM7, WDR33, PFAS, ALG1, HJURP, EIF2S1, METTL3, POLE2, PABPN1, GNL2, CAB39, TEN1, CTPS1, DKC1, NOP14, BCL2L1, SLC25A22, COPB1, LTO1, WNK1, DOLK, DNM1L, USP36, UPF1,
GTF3C1, NELFB, PDCD11, GINS3, TIMM44, GPKOW, PCNA, PSMG3, CERS1, DRAP1, RANGAP1, NAA15, VPS4A, OGT, ELP6, EXOSC3, RPL18, AASDHPPT, DDB1, ATP2A2, RABGGTB, FNDC3B, CEP192, VPS33A, DPAGT1,
POLR3K, SKA1, MED9, SEPSECS, PSMD3, DPH2, NAE1, CENPP, HDAC3, SSR1, INTS9, FTSJ3, SON, PSMA5, WDR70, IRS2, RCL1, EXOC1, QARS1, TRMT5, SMURF1, RNGTT, EIF4A3, TRMT6, UTP6,
KTI12, NUP93, GFPT1, TFRC, LONP1, DOLPP1, SDHAF1, POLR1G, MRPL46, TBCD, NUP205, ARHGEF39, CHMP2A, CIT, NARS1, MESD, NOP56, NDUFAB1, DHX35, IMPDH2, CDC5L, ELP4, NSF, SLC7A6OS, USP39,
NUP155, GRWD1, RBBP6, POLR1H, NUP133, ETV6, DTYMK, SS18L2, POLR1C, PRPF8, RAE1, POLA2, ATRIP, PSMD11, CTU2, NUP88, ARIH1, AFG3L2, LAMTOR2, ANAPC4, SNAPC3, FEN1, SMC1A, TONSL, SF3A2,
DMAP1, ZAN, PRPF19, PKMYT1, MASTL, UTP3, SF1, CDK9, PIGQ, MRPS24, SRBD1, TERF2, VPS28, PRMT5, LCA5L, UBA2, CCND1, CINP, DDX56, OSGEP, MRPS11, SPOUT1, ELAC2, UFL1, FASN,
NSMCE4A, CPSF6, POP7, SEH1L, DBR1, RINT1, UPF2, SFPQ, ALG11, NOC4L, CHEK1, IRF2BP2, CSNK1A1, PAK1IP1, PNN, CNPY2, IARS1, TUBG1, COPZ1, CDK2, TCF7L2, JAGN1, HARS2, CTR9, TIMM50,
AP2B1, CXXC1, MECOM, CDIN1, ASCC3, CDC123, LTV1, MRPL18, MCM5, RPN2, PES1, RPF1, ZNF574, EIF2B2, DDX39B, DHX33, PCID2, TUBGCP6, UXS1, SOD1, NSL1, FNTB, MCM3, FOXO1, AIRIM,
RPP14, SNAPC2, SF3B1, NOL7, NOPCHAP1, METAP1, RBM48, RICTOR, SEC13, PHAX, CD72, EIF3B, NCBP2, TNPO3, POLR2D, POLR2H, RNPC3, WDR18, DNMT1, GUK1, MMS19, ANGEL2, HAPSTR1, MRPL57, SKIC8,
ATP6V0C, SLC3A2, PWP2, MAX, TSLIG3B, MFAP1, UTP18, TSG101, MPHOSPH10, NDUFAF3, IPO7, CIAO1, VMA12, EIF3L, SOD2, GTPBP4, ACO2, RAD51D, MRPL20, NAA10, PNPT1, CENPM, NELFCD, SNRNP70, SFSWAP,
TRNAU1AP, MFN2, UBE4B, THAP11, ILF2, EIF3A, NDUFA2, DLD, ZNF324B, SNUPN, SUCLG1, NUDT17, EXOSC6, OXA1L, GTF2A1, DDX23, GPS1, RFC3, PSMB7, SLC35B1, SDAD1, EXOSC4, RPL31, NR2C2AP, NVL,
SMG9, SMARCD1, TMED9, RPS9, TTI1, GCSH, WDR26, CCNK, MED23, KIF20A, UTP4, MVK, RFC2, LIN52, PITRM1, OTUD7B, TANGO6, HCFC1, RABIF, DET1, TMEM132D, EIF4E, RNF8, TECPR1, ATP6V1G1,
SF3B3, TBL3, PSMC5, RIOK2, ZWILCH, MRPL15, TRMT112, TNRC6B, PPCS, SNRNP35, SNRNP200, TM9SF3, MAPK15, TESK1, RGS11, TFB1M, PIGV, MED10, LSS, NIP7, VIRMA, ORC6, MRPL43, RIOK1, RNF113A,
TPX2, ARL2, ZBTB11, GLS, MIOS, UROD, EIF4G1, CPAP, GLI4, ELP1, GARS1, TYMS, PRPF39, CYP27C1, USO1, CEBPB, KIF23, SMC5, SRPRA, SOX9, ERCC2, CFDP1, CCNB1, OPA1, UBA3,
TUBGCP4, DYNC1H1, KCNIP3, GBA2, DNAJA2, NELFA, TTLL6, GALE, GTF2B, MARS2, TBCC, PMPCA, MYBBP1A, RFC4, VRK1, NAPA, MED26, PPIL4, RPUSD4, SUPT6H, ACACA, EPRS1, TFIP11, TINF2, NAT10,
ATP1A1, SOCS2, TOP1, MED16, SYMPK, GTSE1, NPLOC4, FARSA, EFL1, DDX1, ANAPC2, CDK6, SREK1, NUP62, ESRRA, AGO2, KLF5, MTFMT, MRPS9, LSM4, ELMO3, SMC2, CPSF3, MAPK14, AHCY,
PRPF31, EIF6, CTC1, CMTR1, HEMK2, GINS2, DDX20, BCAS2, TSR1, VCL, MAK16, RNF40, MTF1, TFAP2D, MRPS14, DPH5, SRP72, CHERP, GMPPB, SMG1, INTS3, PTMS, YY1, HINFP, NAA60,
QRSL1, BUB1B, ILF3, CLGN, PSMD14, ECT2, RRP1, AHR, CPNE2, MRPL21, IPO13, DNAAF10, DICER1, ISCU, IPO9, MED18, EIF3K, MSLN, ADAT3, SEPHS1, EEFSEC, UBAP2, WDHD1, SRSF7, NUP43,
MAML2, NRF1, BUD31, CTSZ, DYNLRB1, SRP54, POLA1, CCT3, RBM14, POP4, RPS2, INCENP, NOP2, FBL, NDUFA11, COL6A1, CEBPZ, NKAP, PMPCB, NOL10, AP2S1, ACTR1A, GSC2, POLR2F, USH1G,
XRN1, ALDH3A1, TKT, WDR48, TTC24, NUMA1, BORCS6, NFAT5, GTF2H4, MRPL9, TEFM, NOXO1, PDPR, TAF6L, BHLHA15, TTC1, VPS25, CPSF2, CDC20, VPS18, GLRX5, INTS7, GPAA1, MRGBP, APTX,
LSM11, CDCA3, NAA30, SF3B2, CSTF3, CBY3, C8orf33, ACTL8, AAGAB, AFG2A, ATP6AP2, GPSM1, NRBP1, SNAPC4, ATP6V1B2, ATP5ME, PSMD8, TAF1, HAUS8, RUVBL2, MRPL34, KLF16, TOMM40, DCTN2, ARMC7,
C12orf43, VPS29, RACK1, ALAS1, NCAPD2, MTREX, ATP6V0A1, TMEM130, DENND4B, LTA, RPL13, YARS2, RILP, CHCHD1, GREB1L, CEP152, MRPL27, KDM2A, RANBP2, PSMC4, MED30, PCBD1, TIMM22, HGS, DDI2,
TIMM10, CDCA8, TIPRL, FPGS, PIGS, RACGAP1, UBE2J2, CNOT9, DONSON, ASTL, SKA2, CCT2, MLEC, LINGO1, MED12, TMED10, SLU7, SDHD, RPL8, DPM3, YBEY, SLC33A1, MAD2L1BP, MRPS15, ORC5,
RBM17, NDUFA6, SEPTIN7, UTP11, NTRK1, POLRMT, HPS1, UQCRC1, MGAT1, TRIM28, PGK1, MRPL22, CLIC3, WARS2, WDR46, ACTL10, ECHDC1, ARGLU1, DDX18, DNM2, PSMA4, RNASEK, C2orf81, SNRNP40, INTS5,
ESS2, ZMPSTE24, LY6E, DNAJA3, PNKP, ZNF707, UBXN11, GFER, IRF2BP1, HAUS1, PSMG4, EIF2B5, PSMD4, TBCA, TTF1, CIAO3, MED13L, LYRM4, ALG9, OR9Q2, CCDC110, HOATZ, SNRNP48, SURF6, BAP1,
CABIN1, IGBP1, CNEP1R1, THOC1, KIF18A, UQCRFS1, TIMM13, EIF2B1, PIEZO1, UNC119B, MED6, MEPCE, RMP24, ZNHIT6, ATP6V0E1, NUP160, EIF3M, PRMT1, MRPL12, CHAF1A, SCFD1, RPS15A, C1QTNF8, RPF2, TSR2,
ENDOV, TNPO1, TOPBP1, EXOSC2, PAX7, RPS4X, HIF1AN, ALDOA, USPL1, DNAJA4, POLR2G, PHB1, POLM, CENPK, POLR3H, THOC2, DAG1, XRCC3, PNPLA2, TENT5D, WDR43, HNRNPD, SNW1, NAA20, GPN3,
TRAPPC3, RHPN1, MRPS26, THAP12, PRMT2, CWC22, NOL8, CCT4, RARS2, DIMT1, DDX59, AZIN1, MMS22L, DHX8, CHD4, MRPL4, CRIPT, THOC7, EDC3, FDX2, DNAJC11, NACC1, SLIRP-OT1, PREB, SACK1A,
SEC63, CDC6, COPG1, SHOC2, COL10A1, UTP23, MCM3AP, CDC40, ARK2N, FH, WDR4, RTP3, MAU2, PGS1, PSMC3, LENG1, HSD17B12, HSPA13, SYS1, ECD, BRAT1, GCLC, WDR25, TRAPPC4, TMX2,
PRPF4, NCAPG2, SSBP4, ROMO1, MTFR2, ZCWPW1, CEP57, MVD, SMARCB1, BATF3, CDKN2AIP, ZNF524, RANBP17, ATP6V1D, HTATSF1, MDN1, TBCE, SART1, UTP25, IBA57, SRRD, MIS18A, TOP2A, OR52B2, MYCL,
TADA2A, INO80B, NCKAP1, ATP5F1C, SCNM1, PCF11, SYT3, CDK4, RPL11, VPS52, TRMT61A, DDX55, MCM4, GFM1, RNF20, IL10RB, GTF3C5, RPS13, TCP1, DOCK5, AP1M1, PRPF38B, IGFL1, TUBGCP3, WEE1,
CCNH, PPAN, SLC20A1, PDE4DIP, VPS13D, STUB1, MIPEP, NXT1, GMNN, PCYT1A, GCM1

Screen: Cell-essential genes in AsPC-1
Genes with a Bayes Factor (BF) above the threshold of 5.00 at an FDR of 5% (FDR < 0.05) were identified as fitness genes (hits) for this cell line in this CRISPR screen.
Cells: AsPC-1 (Pancreatic Adenocarcinoma Cell Line)
Setup: Timecourse, 20 Doublings
Phenotype: cell proliferation
